Organism: Homo sapiens
Source: Harmonizome dataset LINCS L1000 CMAP Signatures of Differentially Expressed Genes for Small Molecules
Set type: small molecule perturbation
Association: gene-small molecule associations by differential expression of gene following small molecule perturbation
Measurement: gene expression by L1000 assay

Increased expression (60):
- UPK3B (uroplakin 3B)
- WASHC4 (WASH complex subunit 4)
- DHCR24 (24-dehydrocholesterol reductase)
- SQSTM1 (sequestosome 1)
- ARMCX3 (armadillo repeat containing X-linked 3)
- VAT1 (vesicle amine transport 1)
- NFKBIA (NFKB inhibitor alpha)
- TPM1 (tropomyosin 1)
- PDZD2 (PDZ domain containing 2)
- ACKR3 (atypical chemokine receptor 3)
- PALLD (palladin, cytoskeletal associated protein)
- ATF3 (activating transcription factor 3)
- RPL37A (ribosomal protein L37a)
- FOSL2 (FOS like 2, AP-1 transcription factor subunit)
- GJA1 (gap junction protein alpha 1)
- UGCG (UDP-glucose ceramide glucosyltransferase)
- MAGEA6 (MAGE family member A6)
- LDLR (low density lipoprotein receptor)
- BEX3 (brain expressed X-linked 3)
- MUC1 (mucin 1, cell surface associated)
- IGFBP3 (insulin like growth factor binding protein 3)
- HMGCS1 (3-hydroxy-3-methylglutaryl-CoA synthase 1)
- CLIC3 (CLIC family member 3)
- COL5A1 (collagen type V alpha 1 chain)
- MAGEA3 (MAGE family member A3)
- OXTR (oxytocin receptor)
- ARID5B (AT-rich interaction domain 5B)
- SERINC3 (serine incorporator 3)
- GRAMD2B (GRAM domain containing 2B)
- IFI27 (interferon alpha inducible protein 27)
- FYN (FYN proto-oncogene, Src family tyrosine kinase)
- NR1D2 (nuclear receptor subfamily 1 group D member 2)
- MYL9 (myosin light chain 9)
- TAGLN (transgelin)
- MAGED2 (MAGE family member D2)
- GPC1 (glypican 1)
- OPTN (optineurin)
- BAMBI (BMP and activin membrane bound inhibitor)
- GARRE1 (granule associated Rac and RHOG effector 1)
- ITGAV (integrin subunit alpha V)
- GAS6 (growth arrest specific 6)
- CTSA (cathepsin A)
- P4HTM (prolyl 4-hydroxylase, transmembrane)
- TLE1 (TLE family member 1, transcriptional corepressor)
- CYB5A (cytochrome b5 type A)
- RAB11FIP1 (RAB11 family interacting protein 1)
- TMOD1 (tropomodulin 1)
- C6orf62 (chromosome 6 open reading frame 62)
- DLC1 (DLC1 Rho GTPase activating protein)
- PLS3 (plastin 3)
- MAFF (MAF bZIP transcription factor F)
- APBB2 (amyloid beta precursor protein binding family B member 2)
- ICAM1 (intercellular adhesion molecule 1)
- PXDC1 (PX domain containing 1)
- TNNC1 (troponin C1, slow skeletal and cardiac type)
- LMCD1 (LIM and cysteine rich domains 1)
- FILIP1L (filamin A interacting protein 1 like)
- PDLIM1 (PDZ and LIM domain 1)
- PROS1 (protein S)
- AMOTL2 (angiomotin like 2)

Decreased expression (78):
- CEACAM1 (CEA cell adhesion molecule 1)
- CEACAM7 (CEA cell adhesion molecule 7)
- NELL2 (neural EGFL like 2)
- FZD1 (frizzled class receptor 1)
- STX1A (syntaxin 1A)
- SLCO4A1 (solute carrier organic anion transporter family member 4A1)
- BMERB1 (bMERB domain containing 1)
- CD9 (CD9 molecule)
- HMGB1 (high mobility group box 1)
- PNP (purine nucleoside phosphorylase)
- DNAJC12 (DnaJ heat shock protein family (Hsp40) member C12)
- EFHD2 (EF-hand domain family member D2)
- MAOB (monoamine oxidase B)
- ADRB2 (adrenoceptor beta 2)
- LYZ (lysozyme)
- TPSB2 (tryptase beta 2)
- AZGP1 (alpha-2-glycoprotein 1, zinc-binding)
- EREG (epiregulin)
- SMAGP (small cell adhesion glycoprotein)
- HK2 (hexokinase 2)
- TMEM158 (transmembrane protein 158)
- DUSP4 (dual specificity phosphatase 4)
- TFF1 (trefoil factor 1)
- TPSAB1 (tryptase alpha/beta 1)
- GAL (galanin and GMAP prepropeptide)
- CHI3L1 (chitinase 3 like 1)
- FANCI (FA complementation group I)
- LTF (lactotransferrin)
- SPRY2 (sprouty RTK signaling antagonist 2)
- ANPEP (alanyl aminopeptidase, membrane)
- NET1 (neuroepithelial cell transforming 1)
- IGL (immunoglobulin lambda locus)
- IRX5 (iroquois homeobox 5)
- HES1 (hes family bHLH transcription factor 1)
- CHN2 (chimerin 2)
- MMP9 (matrix metallopeptidase 9)
- TRIB2 (tribbles pseudokinase 2)
- PLAT (plasminogen activator, tissue type)
- IL13RA2 (interleukin 13 receptor subunit alpha 2)
- FOXG1 (forkhead box G1)
- TPD52 (tumor protein D52)
- CXCR4 (C-X-C motif chemokine receptor 4)
- PHLDA2 (pleckstrin homology like domain family A member 2)
- DUSP6 (dual specificity phosphatase 6)
- MUC5B (mucin 5B, oligomeric mucus/gel-forming)
- TCN1 (transcobalamin 1)
- STC1 (stanniocalcin 1)
- PCOLCE2 (procollagen C-endopeptidase enhancer 2)
- NETO2 (neuropilin and tolloid like 2)
- EPHA3 (EPH receptor A3)
- BIK (BCL2 interacting killer)
- ANO1 (anoctamin 1)
- NPTX2 (neuronal pentraxin 2)
- SYT1 (synaptotagmin 1)
- SUV39H1 (SUV39H1 histone lysine methyltransferase)
- DTL (denticleless E3 ubiquitin protein ligase adapter)
- NT5E (5'-nucleotidase ecto)
- TESC (tescalcin)
- CCND1 (cyclin D1)
- MAP4K4 (mitogen-activated protein kinase kinase kinase kinase 4)
- MMP1 (matrix metallopeptidase 1)
- 1060P11.3
- GABBR2 (gamma-aminobutyric acid type B receptor subunit 2)
- CD320 (CD320 molecule)
- NFIB (nuclear factor I B)
- OLFM4 (olfactomedin 4)
- FOSL1 (FOS like 1, AP-1 transcription factor subunit)
- F5 (coagulation factor V)
- APOD (apolipoprotein D)
- TFF3 (trefoil factor 3)
- SOX9 (SRY-box transcription factor 9)
- CA2 (carbonic anhydrase 2)
- POLR2I (RNA polymerase II subunit I)
- TF (transferrin)
- SLC12A2 (solute carrier family 12 member 2)
- ENC1 (ectodermal-neural cortex 1)
- TGFA (transforming growth factor alpha)
- MYBL1 (MYB proto-oncogene like 1)

Gene list: BRD-K57080016_selumetinib_MDAMB231_24_h_1.11_um
